Set: CPC006 VCAP 6H-rottlerin ncgc00025228-11-9.68
Species: Homo sapiens
Database: Enrichr library LINCS L1000 Chem Pert
Set type: genes differentially expressed after treatment with a drug or compound
Resource: https://clue.io/

Up-regulated or higher (35):
ABL1, AKIRIN2-AS1, AKR1A1, ANGPTL2, APOOL, ARFRP1, ASXL2, BATF, CALM1, CASQ2, CBFA2T2, CCL5, CDK10, CFAP45, CHRDL1, CUL4B, CUL5, DCAF11, DNAH3, DPYD, DSG2, ECEL1, EIF1AX, EPS8L2, ERG,
ESR1, IKBKB, KAZN, NAXD, NOTCH1, NR2E3, SPAG1, STX1A, ZWILCH, ZXDC

Down-regulated or lower (39):
- GJB5 (gap junction protein beta 5)
- ELK4 (ETS transcription factor ELK4)
- MBD2 (methyl-CpG binding domain protein 2)
- KRT34 (keratin 34)
- ACAA1 (acetyl-CoA acyltransferase 1)
- QTGAL (queuosine-tRNA galactosyltransferase)
- MIS18A (MIS18 kinetochore protein A)
- ARHGAP35 (Rho GTPase activating protein 35)
- ENDOU (endonuclease, poly(U) specific)
- CAPG (capping actin protein, gelsolin like)
- EN1 (engrailed homeobox 1)
- DTX2 (deltex E3 ubiquitin ligase 2)
- ARHGAP33 (Rho GTPase activating protein 33)
- MAP3K3 (mitogen-activated protein kinase kinase kinase 3)
- FAM234B (family with sequence similarity 234 member B)
- APEH (acylaminoacyl-peptide hydrolase)
- PPFIBP2 (PPFIB scaffold protein 2)
- ITGA2B (integrin subunit alpha 2b)
- KDELR2 (KDEL endoplasmic reticulum protein retention receptor 2)
- ZNF669 (zinc finger protein 669)
- PPP2R5D (protein phosphatase 2 regulatory subunit B'delta)
- OTOF (otoferlin)
- CTSE (cathepsin E)
- IPO7 (importin 7)
- HDLBP (high density lipoprotein binding protein)
- SMNDC1 (survival motor neuron domain containing 1)
- ALG12 (ALG12 alpha-1,6-mannosyltransferase)
- CTRB2 (chymotrypsinogen B2)
- WSB1 (WD repeat and SOCS box containing 1)
- PPIA (peptidylprolyl isomerase A)
- RBMS1 (RNA binding motif single stranded interacting protein 1)
- FBXO24 (F-box protein 24)
- ITGB6 (integrin subunit beta 6)
- KIAA0509
- TBPL1 (TATA-box binding protein like 1)
- CCDC9 (coiled-coil domain containing 9)
- ARL6IP4 (ARF like GTPase 6 interacting protein 4)
- ITGB5 (integrin subunit beta 5)
- LCN2 (lipocalin 2)
